# HDACi-9b Treated PBMCs From Friedreich Ataxia Patients Vs Controls GSE30933

Organism: Mus musculus
Source: Enrichr library HDSigDB Mouse 2021
Set type: gene signatures collected for Huntington's disease research
Resource: https://www.hdinhd.org/

Genes (1679):
A2m Aamdc Abcc3 Abcc5 Abcd1 Abce1 Abcg1 Abhd12 Abhd16a Abhd8 Abi3 Ablim1 Abr Abt1 Abtb1 Acadvl Acat2 Accs Acot10 Acp2 Acp5 Acsm3 Actn1 Ada Adam15
Adamtsl4 Adap1 Adap2 Adck5 Adcy4 Adgrf3 Adhfe1 Adk Adnp2 Adora2b Adora3 Adprm Agap3 Aggf1 Ago2 Agrp Ahctf1 Ahnak Ahrr Aip Ak1 Akap13 Akirin1 Akr1a1 Aldh16a1
Aldh3b1 Aldh5a1 Alg3 Alkbh3 Alox5 Alyreffm7 Amt Ang6 Ank3 Ankfy1 Ankhd1 Ankrd33 Ankrd44 Anln Ano10 Ano6 Anpep Anxa11 Anxa2 Anxa5 Anxa6 Aoc1l1 Ap2m1 Ap2s1 Apbb3
Aph1b Aplp2 Apobr Apoc1 Arap2 Arfgap2 Arhgap10 Arhgap11a Arhgap12 Arhgap15 Arhgap26 Arhgap27 Arhgap30 Arhgap32 Arhgap33 Arhgap4 Arhgef11 Arhgef2 Arhgef3 Arid1a Arid3a Arid5b Arih2 Arl6ip1 Armcx3
Arpc4 Arrb1 Arsb Asah1 Asb1 Asb7 Ascc1 Ascc2 Ascc3 Ascl2 Asf1b Asgr1 Asgr2 Asns Aspm Aspscr1 Asrgl1 Asxl2 Atad2 Atg16l2 Atg7 Atox1 Atp13a1 Atp1a1 Atp23
Atp2c1 Atp6ap1 Atp6v0a1 Atp6v0b Atp6v0c Atp6v0d1 Atp6v1d Atp6v1f Aurkb Avpi1 Axl B3gnt8 B4galt7 Bag6 Bank1 Basp1 Baz1a Bbx Bcap31 Bccip Bckdk Bcl11a Bcl2l2 Bclaf1 Bcor
Best1 Bin2 Birc3 Birc6 Bloc1s5 Blvra Bmf Bmi1 Bmp2k Brat1 Brd4 Bri3 Bricd5 Brix1 Brwd1 Bscl2 Btg1 Bub1 Bub1b Bzw2 C1qbp C1qtnf6 C2 C3 C5ar1
Cacna2d3 Cacna2d4 Calml4 Camk1 Camk2g Capg Capn3 Capza1 Card19 Card9 Casd1 Cat Cav3 Cavin3 Cbr1 Ccar2 Ccdc102a Ccdc106 Ccdc120 Ccdc24 Ccdc59 Ccdc71 Ccdc9b Ccl28 Ccl5
Ccna2 Ccnb1ip1 Ccnb2 Ccnd1 Ccnd2 Ccndbp1 Ccne1 Ccne2 Ccnf Ccnh Ccni Ccnl2 Ccny Ccr1 Ccr7 Ccs Cct4 Cct8 Cd14 Cd163 Cd247 Cd28 Cd300a Cd300c Cd300ld4
Cd300lf Cd33 Cd36 Cd3e Cd4 Cd44 Cd55 Cd63 Cd68 Cd70 Cd79a Cd82 Cd84 Cd86 Cd8a Cd9 Cdc123 Cdc20 Cdc25a Cdc42ep4 Cdc45 Cdc50b Cdca2 Cdca3 Cdca5
Cdca7 Cdca8 Cdh23 Cdk1 Cdk12 Cdk13 Cdk14 Cdk5rap2 Cdk5rap3 Cdk6 Cdkn3 Cdt1 Ceacam2 Cebpd Celf6 Cenpa Cenpe Cenpf Cenpm Cenpn Cep135 Cep20 Cep350 Cep55 Cep70
Cerk Ces4a Cfap46 Cfap47 Cfd Cfp Cggbp1 Chaf1b Champ1 Chd3 Chd7 Chd8 Chek1 Cherp Chmp7 Chst13 Chst7 Cimap1b Cinp Cip2a Cit Ckap2l Ckap4 Ckap5 Cks1b
Clasp1 Clcn7 Cldn15 Cldn23 Clec11a Clec1a Clec3b Clec7a Clic6 Clint1 Clip2 Clmn Clns1a Cmss1 Cnn3 Cnot1 Cobll1 Cog1 Col6a3 Colec12 Comt Copg1 Coq10b Coro1b Cox10
Cpne1 Cpne3 Cpne8 Cpq Cpsf1 Cracdl Crat Crebbp Creg1 Crtap Crybb1 Csad Csde1 Csf1r Csf3r Csnk1g3 Cstb Cstf3 Ctnna1 Ctnnal1 Ctns Ctsa Ctsd Ctsl Ctsw
Cuedc1 Cwc25 Cxcr4 Cxcr5 Cyba Cyfip1 Cygb Cyld Cyp2s1 Cyren Cyria Cysltr1 Cystm1 Cyth4 Daam1 Dab2 Dact1 Dagla Daglb Dapk1 Dazap2 Dck Dctpp1 Dcun1d5 Dcxr
Ddah2 Ddias Ddit4 Ddrgk1 Ddt Ddx10 Ddx19a Ddx19b Ddx21 Ddx27 Ddx41 Ddx47 Dedd2 Def8 Dek Dennd1c Dennd5b Dennd6b Denr Derl1 Dgat1 Dgcr6 Dhdh Dhrs9 Dhx33
Dhx58 Diaph1 Dkc1 Dlgap5 Dlst Dmxl2 Dnajb1 Dnajb12 Dnajc14 Dnajc9 Dock10 Dock9 Dok2 Dok3 Dok4 Dpep2 Dpm3 Dpp7 Drc10 Drc4 Dscc1 Dtl Dtnbp1 Dtx1 Dtymk
Dusp12 Dusp14 Dusp23 Dusp3 Dusp4 Dusp8 Dync2i2 Dynlrb1 Dynlt2b Dyrk1a E2f1 E2f2 E2f5 E2f7 E4f1 Ebf1 Ebf3 Ebna1bp2 Ebpl Edar Edem2 Eef1akmt3 Eef1e1 Eef2 Eepd1
Efemp2 Efhb Ehd4 Eid1 Eif2ak1 Eif3i Eif4a2 Eif4ebp2 Eif4g1 Eif4g2 Eif5a Eif5a2 Elapor2 Elavl1 Elf4 Elp2 Emilin2 Eml3 Eml4 Emp1 Eno3 Enpp4 Entpd1 Ep400 Epas1
Epb41l3 Epc1 Epdr1 Epg5 Ephb2 Epn1 Ercc6l Ergic3 Erh Etf1 Etfdh Ets1 Eva1b Evi5l Exo1 Exosc6 Exph5 Ezh2 F5 Faah Faap100 Faap20 Fads3 Fah Fam107b
Fam13a Fam13b Fam171a1 Fam193b Fam20c Fam216a Fam234a Fam3a Fam50a Farp1 Fastkd5 Fbln7 Fbxo2 Fbxo21 Fbxo32 Fbxo5 Fbxo7 Fbxw7 Fcgrt Fcmr Fcrl5 Fdxr Fen1 Fes Fez1
Fgfr2 Fgr Fhl2 Fig4 Fip1l1 Fkbp11 Fkbp5 Flad1 Flcn Flnb Fmnl2 Fntb Foxm1 Foxo1 Foxp1 Fpr-rs7 Fpr3 Frmd3 Frs3 Fuca1 Fxn Fxr1 Fxyd6 Fzd2 Fzd3
Fzd9 G6pc3 Gaa Gab2 Gab3 Gabbr1 Gal3st4 Galc Galk1 Galr2 Galt Gas6 Gas7 Gatad2b Gbgt1 Gbp11 Gbp2b Gbp7 Gchfr Gde1 Gemin2 Gfi1 Gga1 Ggnbp2 Gimap3
Gimap4 Gimap7 Gins2 Gins3 Gipc1 Glb1 Glipr1 Glmp Glo1 Gm2a Gmcl1 Gmppa Gmpr Gnaq Gnas Gnb4 Gne Gng11 Gng8 Gnpda1 Gnpnat1 Golga7 Golph3l Gorab Gorasp1
Got2 Gpbar1 Gpn1 Gpnmb Gpr132 Gpr137b Gpr162 Gpr171 Gpr35 Gprasp3 Gpx1 Gpx7 Gramd1c Grm2 Grn Grpel2 Gsdme Gtf2f1 Gtpbp2 Gtpbp4 Gusb Gypa Gypc Gzma Gzmn
H2ax H2az1 Hagh Haghl Hamp2 Haspin Havcr2 Hdac1 Hdac11 Hddc2 Hectd3 Hells Helz Herc1 Hes5 Hesx1 Hexb Hgh1 Hgs Hint1 Hipk2 Hjurp Hk3 Hmgcl Hmmr
Hmox1 Hnmt Hnrnpr Hnrnpu Homer3 Hoxb4 Hpdl Hps3 Hrh1 Hs1bp3 Hs3st2 Hsd17b14 Hsd17b4 Hsp90aa1 Hsp90ab1 Hspa14 Hspa8 Hspa9 Hspbap1 Hsph1 Htt Hyal3 Icam2 Icos Id2
Id3 Idh1 Ier5l Iffo1 Ifi27l2b Ifi30 Ifit1bl1 Ifitm1 Ifitm2 Ift122 Ift38 Igf2bp2 Igflr1 Il10 Il10rb Il12a Il12rb2 Il17rb Il1f10 Il2ra Il2rb Impdh1 Ino80d Inpp4b Insl3
Ints6 Ipcef1 Iqgap2 Irf7 Itch Itga5 Itgb3bp Itgb5 Itk Itpr1 Itsn1 Jam3 Jaml Jchain Jup Kansl1 Kat2a Kat6a Kat6b Kbtbd11 Kcnj5 Kcnma1 Kcnmb1 Kctd20 Kdm2a
Kdm3b Khdrbs1 Kif11 Kif14 Kif15 Kif20a Kif23 Kif2a Kif2c Kifc2 Klf12 Klf2 Klf9 Klhl34 Kmt2a Kmt5c Krt10 Lacc1 Lair1 Lamb2 Lancl1 Laptm4b Large1 Larp1b Lcn12
Lcor Ldha Ldlr Lef1 Lemd3 Lep Lgals1 Lgals2 Lgals3 Lgals9 Lgmn Lif Lilra5 Lima1 Lin9 Lins1 Lmbrd1 Lmna Lmo7 Lonrf1 Loxl3 Lpar6 Lpin1 Lrch4 Lrig1
Lrmda Lrpap1 Lrrc25 Lrrc28 Lrrc3 Lrrc45 Lrsam1 Lsm5 Lst1 Lta Ltb Ltbr Ltc4s Ltk Ltv1 Ly86 Lyl1 Lypla1 Lyrm4 Lysmd2 Lyst Lztr1 Macroh2a1 Mad2l1 Mafb
Magee2 Mal Mamdc4 Man1b1 Man2a1 Manba Map3k3 Map3k6 Map3k7 Map3k9 Map4 Map4k5 Mapk1 Mapk13 Marchf1 Marchf2 Marchf3 Marchf6 Marchf7 Marco Mars1 Mast4 Mat2b Matr3 Mbd6
Mbp Mcm10 Mcm2 Mcm4 Mcm6 Mcoln1 Mdm4 Med12 Med25 Med27 Med4 Med8 Mef2d Melk Meox1 Mertk Metrnl Mettl16 Mettl27 Mettl4 Mettl5 Mff Mfhas1 Mfsd6 Mgat1
Mgll Mical1 Mif4gd Mir22hg Mitf Mki67 Mkln1 Mlkl Mlph Mmadhc Mmp19 Moap1 Mob3a Mocs3 Morc4 Mpc2 Mpp1 Mroh7 Mrpl1 Mrpl11 Mrpl12 Mrpl3 Mrpl49 Mrpl57 Mrps10
Mrps25 Mrps33 Mrps6 Mrto4 Ms4a14 Ms4a4a Ms4a7 Msh6 Msl3 Msn Msr1 Mtf1 Mthfd1l Mthfd2l Mtx3 Mvb12a Mxra7 Myb Mybl2 Mycbp2 Mycn Myh10 Myh9 Myl12b Myo18a
Myo1b Myo1f Myo5a Myo7a Myo9b Naa15 Nabp2 Naca Nadk Nadsyn1 Nae1 Nagk Naglu Nap1l1 Nap1l3 Naprt Nat8f6 Ncam1 Ncapd3 Ncapg Ncf2 Ncf4 Nck2 Ncs1 Ncstn
Ndc1 Ndfip2 Ndufa5 Nek1 Nelfa Net1 Neto2 Neu1 Nfatc3 Nfix Nfkbia Nfkbiz Niban2 Ninj1 Nip7 Nisch Nlrc4 Nlrp3 Nmnat3 Noa1 Nob1 Noc2l Nod2 Nol7 Nop16
Nop58 Nox3 Noxa1 Npc1 Npepl1 Npl Nptx1 Nr1h3 Nrbp2 Nrep Nrp1 Nrros Nsmce1 Nt5dc1 Ntan1 Nuak2 Nubp1 Nudt14 Nudt16 Nufip2 Nup155 Nup160 Nup205 Nup210 Nupr1
Nusap1 Nxt1 Ociad2 Odc1 Ogfrl1 Oip5 Olfml2b Olig1 Oplah Oprd1 Orai2 Orai3 Orc1 Osbpl10 Osbpl1a Osbpl7 Osgin1 Otud4 Oxct1 Oxr1 P2rx4 P2ry6 P3h1 P4ha2 Pacs2
Pacsin1 Paics Paip2 Pak1 Pan3 Paqr4 Parp10 Parpbp Parvg Patj Pax8 Pbk Pcbd1 Pcbp2 Pced1a Pcf11 Pclaf Pcnp Pdcd10 Pdcd2l Pdcd5 Pdcd7 Pde3b Pde4d Pdf
Pdgfrb Pdgfrl Pdia6 Pdlim7 Pdpn Pdpr Pecam1 Pepd Pex10 Pex11g Pfkfb4 Pgm1 Phactr1 Phf19 Phf2 Phf20 Phf21a Phlpp1 Phyh Pi4k2a Pi4k2b Pidd1 Pigp Pigq Pilrb2
Pim1 Pim2 Pitpnc1 Piwil2 Pkd2l1 Pkib Pkmyt1 Pla2g15 Pla2g4b Plac8 Plau Plaur Plbd2 Plcb2 Pld3 Pld6 Plekhb2 Plekho1 Plekho2 Plk1 Plk4 Plod1 Plpp1 Plxna3 Pmfbp1
Pmp22 Pmpcb Pnkd Pnma3 Pnpla7 Poc1a Pogk Poglut1 Poglut3 Pold2 Pole2 Pole3 Polq Polr1b Polr2b Polr2c Polr2d Polr3a Pomt1 Pon2 Pop5 Por Pou2af1 Ppa1 Pparg
Ppat Ppdpf Ppfibp2 Pphln1 Ppihl Ppm1m Ppp1cc Ppp1r15a Ppp1r16b Ppp2r2a Ppp2r2b Pram1 Prc1 Prdm1 Prdm8 Prdx2 Prf1 Prg4 Prickle1 Prim1 Prkcd Prkce Prkch Prkcq Prmt1
Prrc2a Prrc2c Psap Psat1 Psip1 Psma2 Psma3 Psmb9 Psmd11 Psme1 Ptbp3 Ptcd1 Ptk2 Ptma Ptms Ptprk Ptpro Ptrh1 Ptrhd1 Pttg1 Pttg1ip Pum3 Pura Pus7 Pycard
Pycr1 Pycr2 Pygb Pygl Rab10 Rab20 Rab22a Rab24 Rab29 Rab2b Rab31 Rab32 Rab3gap1 Rab3il1 Rab4b Rab5b Rad23b Rad51 Rad51c Rad54l Radx Rapgef1 Rapgef6 Rasal1 Rassf2
Rassf4 Rassf7 Rb1 Rbm15 Rbm22 Rbm43 Rbms2 Rbmx Rbmxl1 Rbp1 Rbp7 Rcc1 Rcl1 Rcn3 Rdh10 Reck Recql Recql4 Relb Renbp Rfc3 Rfc5 Rgl2 Rgs12 Rhof
Rilp Rims4 Rin2 Riok1 Riox1 Ripk3 Rmnd5a Rnase1 Rnase4 Rnase6 Rnaseh1 Rnasek Rnf123 Rnf13 Rnf130 Rnf135 Rnf144a Rnf145 Rnf166 Rnf216 Rnf7 Rnh1 Rnpep Robo3 Rora
Rpa3 Rpap2 Rpgrip1 Rpl22 Rpl27a Rpl34 Rpl37a Rplp1rt Rpn2 Rpp21 Rpp40 Rprd2 Rps23 Rps6ka2 Rps6ka5 Rps6kb1 Rps7 Rpusd4 Rraga Rragd Rras Rrbp1 Rrm1 Rrm2 Rrp15
Rrs1 Rsbn1 Rsrp1 Rtn4r Runx3 Rusf1 Ruvbl1 Rxra S1pr4 Sack1d Sapcd2 Sat1 Scaf4 Scamp2 Scarb1 Scnm1 Sco2 Scpep1 Sdad1 Sde2 Sdha Sdr16c5 Sds Sdsl Sec62
Sel1l3 Selenoh Selenoi Selenoo Sell Sema4a Sema4d Sema6b Senp6 Septin6 Serbp1 Serpine2 Serpinf1 Serpinf2 Set Setbp1 Sf3a1 Sfmbt2 Sfxn1 Sfxn2 Sfxn3 Sgo1 Sgpl1 Sgpp1 Sgsh
Sh2d2a Sh3tc1 Sharpin Shb Shfl Shkbp1 Sigirr Siglecl2 Sil1 Sipa1 Sipa1l2 Sirpa Ska1 Ska3 Slamf1 Slc11a1 Slc11a2 Slc12a9 Slc15a3 Slc1a5 Slc22a16 Slc23a2 Slc25a19 Slc25a34 Slc25a36
Slc26a11 Slc26a6 Slc27a1 Slc27a2 Slc27a3 Slc29a3 Slc2a8 Slc2a9 Slc33a2 Slc35a2 Slc35f2 Slc35f6 Slc36a1 Slc37a2 Slc37a4 Slc38a1 Slc38a10 Slc38a6 Slc38a7 Slc39a11 Slc39a14 Slc43a2 Slc47a1 Slc48a1 Slc52a2
Slc5a3 Slc67a1 Slc68a1 Slc6a6 Slc7a1 Slc7a5 Slc7a7 Slc7a8 Slc8b1 Slc9a8 Slco4a1 Slx1b Smad6 Smagp Smarcc1 Smarcd3 Smc1a Smc2 Smc3 Smc4 Smg1 Smox Smpdl3a Smug1 Snapc2
Snca Snhg11 Snrk Snrpn Snta1 Snx11 Snx24 Snx33 Snx8 Sorbs3 Spag5 Spata13 Spata20 Spatc1l Spc25 Spdl1 Spire1 Spns1 Spry2 Spsb3 Sptan1 Srebf1 Srebf2 Srf Srp14
Srpk1 Srpx Srsf2 Srsf3 Srsf6 Ss18l2 Ssc4d Ssh3 Ssrp1 St3gal6 St6galnac2 St6galnac4 St6galnac6 St8sia1 Stab1 Stag2 Stambpl1 Stard5 Stard8 Stat1 Stil Stim2 Stip1 Stk25 Stk39
Stmn1 Stmn3 Stn1 Strada Strbp Strn4 Stx3 Stxbp2 Sult1a1 Suox Susd1 Suz12 Syncrip Syne2 Syne4 Syt15 Szrd1 Taf15 Taf4 Taf5l Taf8 Tagln Taok1 Tap2 Tapbp
Tarbp2 Tatdn1 Tbc1d2 Tbc1d22a Tbc1d9b Tbpl1 Tbx4 Tbxas1 Tcaf2 Tceal9 Tcf25 Tcf3 Tcf4 Tcf7 Tcirg1 Tcn2 Tedc2 Tent4b Tent5a Tent5c Terf2 Tesl2 Tex264 Tfam Tfb2m
Tfeb Tfpt Tfrc Tgfbr3 Tgif2 Thap12 Them6 Thnsl1 Tifa Timd4 Timm17a Timm17b Timp1 Timp2 Tipin Tiprl Tk1 Tlr4 Tlr5 Tm6sf1 Tmbim1 Tmc6 Tmem106c Tmem115 Tmem120a
Tmem138 Tmem143 Tmem144 Tmem163 Tmem175 Tmem200a Tmem205 Tmem219 Tmem234 Tmem255b Tmem268 Tmem37 Tmem51 Tmem86a Tmem88 Tmem9 Tmem97 Tmsb10 Tmx2 Tnfaip2 Tnfrsf10b Tnfrsf17 Tnfrsf1a Tnfrsf1b Tnfrsf21
Tnfrsf9 Tnfsf13 Tnk2 Tnni2 Tnpo1 Tnpo3 Tns1 Tomm20 Tomm22 Top2a Top3b Tor1b Tpcn1 Tpcn2 Tpd52l2 Tpm2 Tpr Tpra1 Tpx2 Trabd Traip Tram1 Trappc2b Trem2 Trerf1
Trim14 Trim3 Trim33 Trim37 Trim38 Trim44 Trim47 Trim65 Trim69 Triobp Trip13 Trip6 Trmt1 Trnt1 Troap Trpm4 Trpv4 Trrap Tsc22d3 Tshz2 Tspan32 Tspan4 Tspan5 Tspo Tspyl1
Tsr1 Tst Ttc19 Ttc21a Ttc23 Ttc27 Ttk Ttpal Ttyh2 Ttyh3 Tubg2 Tusc2 Twnk Txndc12 Txnrd2 Tyk2 Tymp Tyms Tyrobp Uba7 Ubap2 Ubap2l Ube2c Ube2d3 Ube2g1
Ube2j1 Ube2t Ubr5 Ubxn2a Ubxn6 Uchl5 Uggt1 Uggt2 Uhrf1 Unc13b Ung Uqcrh Uri1 Uros Usf1 Usp1 Usp13 Usp32 Usp9x Usp9y Vac14 Vash1 Vat1 Vav2 Vbp1
Vcam1 Vcp Vcpip1 Vdac2 Vegfb Vezf1 Vkorc1 Vma21 Vmp1 Vps16 Vps28 Wdfy2 Wdr12 Wdr13 Wdr36 Wdr77 Wdr81 Wdr91 Wee1 Wipf2 Wipi1 Wnt10b Xcl1 Yif1b Yipf3
Ypel5 Ywhaq Zbtb10 Zbtb20 Zbtb32 Zbtb40 Zbtb46 Zbtb48 Zc3h12a Zc3h12b Zc3hav1 Zcchc14 Zcchc7 Zdhhc7 Zeb2 Zfhx3 Zfp37 Zgpat Zhx2 Zmiz1 Zmym2 Zmynd10 Zmynd15 Znhit3 Zp3
Zwint Zxdb Zyx Zzz3

Study: GSE30933
